Organism: Homo sapiens
Source: Enrichr library LINCS L1000 Chem Pert
Set type: genes differentially expressed after treatment with a drug or compound
Resource: https://clue.io/

Up-regulated or higher (188):
ABCA5 ABCF2 ACTG1 ACTL7B ADAMTS7 ADCY2 ADCYAP1 ADH5 AFF1 AFP AK2 AKR1B1 ALDH7A1 ALG8 ALMS1 AMDHD2 ANKRD17 ANP32A AOX1 AP2S1 APOE APOOL AQP1 ARHGAP28 ARHGDIA
ARID1A ARIH1 ARL2BP ARL4C ASB4 ASCC3 ASIC2 ASPH ASRGL1 ATP1A1 ATP2B1 ATP5F1D BAHCC1 BAP1 BCL7A BCR BIN1 BSN C11orf71 C2CD5 C5 CA14 CACNG4 CACNG5 CAPN10
CAPRIN2 CARMIL1 CAV1 CAV2 CBLL1 CCDC25 CCDC59 CCL25 CCND2 CCNF CD244 CD33 CD59 CD99 CDC14A CDC14B CDH3 CEP72 CEP76 CHCHD7 CHMP4A CHRNA9 CLDN7 CMAS CNMD
CNPY2 COL1A1 COPZ2 CPD CST8 CYP51A1 DCAF11 DNAI2 DPM2 DPT DR1 EDA EHD1 EIF1AX EMC7 EPB41L2 EPOR EPS8 ERG ERLIN1 ESR1 FAM234B FAXDC2 FBXL12 FLT1
FNDC4 FOXRED2 GABRA3 GABRB3 GAL3ST1 GPR107 GPR22 GREM2 GTSE1 GUCY1B1 GUF1 GULP1 GYS1 GZMA H4C4 HEMK1 HIC2 HIGD1B HIGD2A HNF4G HNRNPAB HUS1 IDH3A IGHM IL16
IL22RA1 ITGA4 ITGA7 ITGB3 JPT2 JUN KIF2C KLHL35 LAP3 MAIP1 MNAT1 MTERF3 NABP1 NOP14-AS1 NOS3 NPAS2 NPBWR2 NR2F6 OR2B2 PAX4 PGRMC1 PHKB PKLR PKP3 PLCE1
PMP22 PMPCA PNLIPRP2 PPP2R5D PRCP PSMG1 PTGDR PTK2B PTPN21 PTPRF RARB RBCK1 REEP4 REX1BD RGS9 RNGTT SLC27A3 SLC5A6 SMNDC1 SNCA SORBS3 SOX11 ST3GAL6 ST8SIA3 TACC2
TALDO1 TANC2 TAX1BP1 TBC1D19 TCF12 TCF3 TMEM97 TRAPPC3 TSKU UBE2C UBQLN2 UCP3 ZNF512B

Down-regulated or lower (136):
AAGAB ACAA1 ACAT1 ACTB ADCK2 ADGB ADH1B ADH1C AGGF1 AIF1 AJAP1 AKR7A3 ALDH9A1 ALDOA ANAPC5 ANKRD27 ANKRD36BP2 APAF1 APC2 API5 ARAP3 ARHGEF12 ASB1 ATP2B2 ATP5MJ
ATP6V1D ATXN7L1 AURKA BHLHE40 BIRC2 BNC2 BTN3A1 CACNB1 CAMK2B CAMSAP2 CASP10 CBFA2T2 CCND3 CD320 CD47 CD68 CD84 CD86 CD8A CDC16 CDH18 CDK1 CDK6 CEBPB CES3
CHN2 CHST3 CLEC1B CLINT1 CNIH1 CNPPD1 COL18A1 COL4A6 COPB2 COX7A2 COX7B CPM CRYBB2 CSF2RA CTSD CUL9 CXCL1 CYP2C9 DAB1 DAXX DCAF7 DCTN5 DDA1 DEGS1 DENR
DKK3 DMXL2 DNAJB12 DNMBP ECPAS EED EGFR EPHA4 FAM174B FAM53B FERMT2 FOXN2 FOXO4 FYN GPATCH3 GPRASP3 GTF2A1 GUCY1A2 H2AC8 HAUS7 HRH3 HROB ID4 IFNA14 IGF2R
IKBKE INO80D JMJD6 KIAA0319L KIF14 KIF17 LHX2 MAPKAPK2 NENF NGRN NRAS NRG1 NUS1P3 OXCT1 PAPPA2 PCM1 PIK3R4 PRUNE1 PSG6 PTK2 RAB21 RECK RNMT RPN1 RUVBL1
SQSTM1 STAT5B TIMELESS TRIM2 TSR3 VCP WASF3 ZC2HC1C ZNF250 ZNF783 ZNHIT2

Gene list: CPC005 PC3 24H-bvt 948-10.0
